Organism: Homo sapiens
Source: Harmonizome dataset CMAP Signatures of Differentially Expressed Genes for Small Molecules
Set type: small molecule perturbation
Association: gene-small molecule associations by differential expression of gene following small molecule perturbation
Measurement: gene expression by microarray

Increased expression (99):
- SAYSD1 (SAYSVFN motif domain containing 1)
- PSD4 (pleckstrin and Sec7 domain containing 4)
- KRT16 (keratin 16)
- ZMIZ2 (zinc finger MIZ-type containing 2)
- JAKMIP2 (janus kinase and microtubule interacting protein 2)
- NSD3 (nuclear receptor binding SET domain protein 3)
- APOM (apolipoprotein M)
- TJAP1 (tight junction associated protein 1)
- GALNT12 (polypeptide N-acetylgalactosaminyltransferase 12)
- KREMEN2 (kringle containing transmembrane protein 2)
- DNAJB12 (DnaJ heat shock protein family (Hsp40) member B12)
- HFE (homeostatic iron regulator)
- CTC1 (CST telomere replication complex component 1)
- BBS9 (Bardet-Biedl syndrome 9)
- PGR (progesterone receptor)
- PDLIM3 (PDZ and LIM domain 3)
- VPS9D1 (VPS9 domain containing 1)
- PML (PML nuclear body scaffold)
- IRF4 (interferon regulatory factor 4)
- EYA3 (EYA transcriptional coactivator and phosphatase 3)
- C1orf105 (chromosome 1 open reading frame 105)
- HSF1 (heat shock transcription factor 1)
- CHST3 (carbohydrate sulfotransferase 3)
- STK24 (serine/threonine kinase 24)
- CHST8 (carbohydrate sulfotransferase 8)
- TOP3A (DNA topoisomerase III alpha)
- NR2F1 (nuclear receptor subfamily 2 group F member 1)
- AGPAT2 (1-acylglycerol-3-phosphate O-acyltransferase 2)
- TYRP1 (tyrosinase related protein 1)
- CNIH3 (cornichon family AMPA receptor auxiliary protein 3)
- PLIN2 (perilipin 2)
- KCNN1 (potassium calcium-activated channel subfamily N member 1)
- OR2F1 (olfactory receptor family 2 subfamily F member 1)
- WDR1 (WD repeat domain 1)
- MBD3 (methyl-CpG binding domain protein 3)
- PCNX1 (pecanex 1)
- CHRNB2 (cholinergic receptor nicotinic beta 2 subunit)
- RPLP2 (ribosomal protein lateral stalk subunit P2)
- CA4 (carbonic anhydrase 4)
- EPHX2 (epoxide hydrolase 2)
- FSCN1 (fascin actin-bundling protein 1)
- PIK3CD (phosphatidylinositol-4,5-bisphosphate 3-kinase catalytic subunit delta)
- LTBP2 (latent transforming growth factor beta binding protein 2)
- WSCD1 (WSC domain sialate O sulfotransferase 1)
- PLEKHF1 (pleckstrin homology and FYVE domain containing 1)
- NR2F6 (nuclear receptor subfamily 2 group F member 6)
- LYL1 (LYL1 basic helix-loop-helix family member)
- SH3GL3 (SH3 domain containing GRB2 like 3, endophilin A3)
- WDR19 (WD repeat domain 19)
- SHOX2 (SHOX homeobox 2)
- AHNAK2 (AHNAK nucleoprotein 2)
- DCTN1 (dynactin subunit 1)
- ADARB1 (adenosine deaminase RNA specific B1)
- CPB1 (carboxypeptidase B1)
- ANAPC13 (anaphase promoting complex subunit 13)
- FANCA (FA complementation group A)
- CHKB (choline kinase beta)
- AGT (angiotensinogen)
- BORCS6 (BLOC-1 related complex subunit 6)
- PPP2R1B (protein phosphatase 2 scaffold subunit Abeta)
- GSTT4 (glutathione S-transferase theta 4)
- TGM2 (transglutaminase 2)
- EFNB3 (ephrin B3)
- NLGN1 (neuroligin 1)
- NAA80 (N-alpha-acetyltransferase 80, NatH catalytic subunit)
- HAO2 (hydroxyacid oxidase 2)
- TUBB2B (tubulin beta 2B class IIb)
- SPTBN1 (spectrin beta, non-erythrocytic 1)
- GABRR2 (gamma-aminobutyric acid type A receptor subunit rho2)
- SLC5A3 (solute carrier family 5 member 3)
- MMP3 (matrix metallopeptidase 3)
- IMPG2 (interphotoreceptor matrix proteoglycan 2)
- DGCR8 (DGCR8 microprocessor complex subunit)
- FOXN2 (forkhead box N2)
- KLHL22 (kelch like family member 22)
- ESR1 (estrogen receptor 1)
- DLK2 (delta like non-canonical Notch ligand 2)
- CASP1 (caspase 1)
- IL1B (interleukin 1 beta)
- PGAP1 (post-GPI attachment to proteins inositol deacylase 1)
- DNAJB5 (DnaJ heat shock protein family (Hsp40) member B5)
- TSGA10 (testis specific 10)
- KDELR3 (KDEL endoplasmic reticulum protein retention receptor 3)
- CACFD1 (calcium channel flower domain containing 1)
- MYH2 (myosin heavy chain 2)
- KRT83 (keratin 83)
- SIRT5 (sirtuin 5)
- DOK1 (docking protein 1)
- RFPL3 (ret finger protein like 3)
- PARD6A (par-6 family cell polarity regulator alpha)
- PLD3 (phospholipase D family member 3)
- SETD4 (SET domain containing 4)
- PER3 (period circadian regulator 3)
- CXCR4 (C-X-C motif chemokine receptor 4)
- CLBA1 (clathrin binding box of aftiphilin containing 1)
- HPS1 (HPS1 biogenesis of lysosomal organelles complex 3 subunit 1)
- ETNK2 (ethanolamine kinase 2)
- ERN1 (endoplasmic reticulum to nucleus signaling 1)
- OSGIN2 (oxidative stress induced growth inhibitor family member 2)

Decreased expression (97):
ABCA12, ACSF2, ACVR2B, ADPRM, AP1G2, AP1S1, ATP8B2, AUTS2, BAX, BCAS1, BCL9, BMP4, BPHL, C22orf46P, CALCOCO1, CBL, CCDC134, CD82, CDKL3, CEP72, CGA, CIDEC, CNPY3, COPS7B, CRYBB2P1,
CTSF, CYP2B7P, DGAT1, DOCK1, DSCAM, DSPP, DVL1, EPB41L5, EPPK1, ERN2, F2R, FGF23, GAMT, GCNT1, GIT1, GTF2A1, GUSBP3, H1-3, H2AC16, HOOK1, HPN, IDI2-AS1, IFI6, IRF1, KDM8,
KIF13B, KLHL36, LARP6, LGALS4, LIME1, MATK, MEFV, MFAP2, MGC12488, MYL5, NNAT, ONECUT2, PADI1, PCDH12, PCSK7, PDPR, PIK3R2, PILRB, PIP5K1A, PLEKHG6, PTPRU, QPCTL, RAB11FIP5, RGS2, RHBDD3,
RHBG, RPAP2, SLC68A1, SLIT2, SMR3A, SREK1IP1, STMN3, TCHH, TRPV1, TTBK2, UNC119, USP36, VEZT, WDR76, YY2, ZNF227, ZNF276, ZNF286A, ZNF365, ZNF480, ZNF574, ZNF747

Gene list: naproxen-6794
